LJP006 HA1E 24H-canertinib-10
Homo sapiens, Enrichr library LINCS L1000 Chem Pert

Set type: genes differentially expressed after treatment with a drug or compound
Resource: https://clue.io/

Up-regulated or higher (152):
A2M, ABCA1, ACOT13, ADIRF, AIF1, ALDH3A2, ANGPT1, ANGPTL2, ANXA4, ARHGAP25, ARHGAP32, ATF3, AVPI1, BCL11A, BCL6, BLNK, BTG2, C1QA, C1QB, C1RL, CADM1, CAMK2N1, CCR1, CD14, CD163,
CD300A, CDC50B, CDKN1A, CEBPB, CEBPD, CES2, CHAC1, CHI3L1, CHST1, CLEC2B, COL9A2, CPE, CRABP1, CSF1R, CXADR, CXCL10, CXCL9, CXCR4, CYP4B1, DENND1B, DPP4, DUSP4, DUSP6, EDN3, EGFL6,
EPHX1, ETV1, EXPH5, FCER1G, FCGBP, FCGR1BP, FEZ1, FGFR2, FOXF2, FPR1, FRY, FTH1, GAGE3, GDPD5, GNLY, GPNMB, GRB7, GSDMB, H1-2, H2AC6, H2BC12, H2BC5, HMGA1, HMOX1, HPGD,
HSD11B1, HSD17B2, HSPA1A, HSPA6, IDO1, IGSF6, IL13RA2, IL1B, KCNJ2, LAMP2, LAMP3, LIMCH1, LMO3, LPAR6, LYN, MAP9, MMP1, MS4A4A, MUC2, MYO6, NEU1, NPC1, NPTX2, NQO1, NR4A2,
NUPR1, PEG3, PLIN2, PLPP3, PPFIBP2, PRKX, PTN, PTPRC, PTPRN2, RB1CC1, RCAN2, RGCC, RGS16, RNASE1, RNF128, RTN2, S100A8, SAT1, SCG5, SCGB2A1, SCNN1A, SCPEP1, SELENOP, SERPINF1, SLA,
SLC2A3, SLC34A2, SLC5A3, SLC6A8, SPRED2, SPRY1, SQSTM1, SSPN, ST18, STON1, TF, TMEM140, TMEM35A, TMT1A, TPP1, TRDV3, TRIM2, TRIM36, TYROBP, VEGFA, VNN1, VSIG4, VWA5A, WBP2, ZNF292,
ZNF331, ZNF91

Down-regulated or lower (93):
- KDELR2 (KDEL endoplasmic reticulum protein retention receptor 2)
- VCAN (versican)
- LAMC1 (laminin subunit gamma 1)
- LOX (lysyl oxidase)
- SYNCRIP (synaptotagmin binding cytoplasmic RNA interacting protein)
- SERPINE2 (serpin family E member 2)
- DLD (dihydrolipoamide dehydrogenase)
- PAICS (phosphoribosylaminoimidazole carboxylase and phosphoribosylaminoimidazolesuccinocarboxamide synthase)
- PRSS23 (serine protease 23)
- TBC1D4 (TBC1 domain family member 4)
- JPT2 (Jupiter microtubule associated homolog 2)
- DKK1 (dickkopf Wnt signaling pathway inhibitor 1)
- G3BP1 (G3BP stress granule assembly factor 1)
- FLNA (filamin A)
- GALNT10 (polypeptide N-acetylgalactosaminyltransferase 10)
- DPYSL2 (dihydropyrimidinase like 2)
- LOXL2 (lysyl oxidase like 2)
- CCNA2 (cyclin A2)
- LOXL1 (lysyl oxidase like 1)
- RCAN1 (regulator of calcineurin 1)
- UGCG (UDP-glucose ceramide glucosyltransferase)
- TOP2A (DNA topoisomerase II alpha)
- HNRNPD (heterogeneous nuclear ribonucleoprotein D)
- HOXA10 (homeobox A10)
- FABP5 (fatty acid binding protein 5)
- PITRM1 (pitrilysin metallopeptidase 1)
- MICAL2 (microtubule associated monooxygenase, calponin and LIM domain containing 2)
- ALCAM (activated leukocyte cell adhesion molecule)
- ACOT9 (acyl-CoA thioesterase 9)
- CD24 (CD24 molecule)
- ZBTB18 (zinc finger and BTB domain containing 18)
- COL5A1 (collagen type V alpha 1 chain)
- SHCBP1 (SHC binding and spindle associated 1)
- PLOD2 (procollagen-lysine,2-oxoglutarate 5-dioxygenase 2)
- CEP170 (centrosomal protein 170)
- MOK (MOK protein kinase)
- RFC2 (replication factor C subunit 2)
- ANXA5 (annexin A5)
- ANP32E (acidic nuclear phosphoprotein 32 family member E)
- RHOA (ras homolog family member A)
- CD59 (CD59 molecule (CD59 blood group))
- COL1A1 (collagen type I alpha 1 chain)
- PDLIM5 (PDZ and LIM domain 5)
- PRKCA (protein kinase C alpha)
- TAGLN2 (transgelin 2)
- DLGAP5 (DLG associated protein 5)
- NNMT (nicotinamide N-methyltransferase)
- ABL1 (ABL proto-oncogene 1, non-receptor tyrosine kinase)
- PLAT (plasminogen activator, tissue type)
- MYCBP (MYC binding protein)
- KRT10 (keratin 10)
- KLF6 (KLF transcription factor 6)
- RGS4 (regulator of G protein signaling 4)
- PMEPA1 (prostate transmembrane protein, androgen induced 1)
- SEPTIN11 (septin 11)
- TGFBR2 (transforming growth factor beta receptor 2)
- MAGED1 (MAGE family member D1)
- FLNB (filamin B)
- GRB14 (growth factor receptor bound protein 14)
- STMN1 (stathmin 1)
- IL6ST (interleukin 6 cytokine family signal transducer)
- TGM2 (transglutaminase 2)
- PYCR1 (pyrroline-5-carboxylate reductase 1)
- CXCL12 (C-X-C motif chemokine ligand 12)
- NR3C1 (nuclear receptor subfamily 3 group C member 1)
- EMP3 (epithelial membrane protein 3 (MAM blood group))
- PBK (PDZ binding kinase)
- TFF1 (trefoil factor 1)
- IGFBP3 (insulin like growth factor binding protein 3)
- S100A10 (S100 calcium binding protein A10)
- ACTN1 (actinin alpha 1)
- TPM1 (tropomyosin 1)
- SERPINE1 (serpin family E member 1)
- TNC (tenascin C)
- UAP1 (UDP-N-acetylglucosamine pyrophosphorylase 1)
- LRIG1 (leucine rich repeats and immunoglobulin like domains 1)
- MARCKS (myristoylated alanine rich protein kinase C substrate)
- TNS1 (tensin 1)
- DLC1 (DLC1 Rho GTPase activating protein)
- THBS1 (thrombospondin 1)
- LBR (lamin B receptor)
- PLK1 (polo like kinase 1)
- GLIPR1 (GLI pathogenesis related 1)
- SACS (sacsin molecular chaperone)
- PDGFC (platelet derived growth factor C)
- CYTH1 (cytohesin 1)
- FKBP14 (FKBP prolyl isomerase 14)
- OXTR (oxytocin receptor)
- ANXA6 (annexin A6)
- KRT7 (keratin 7)
- CDH2 (cadherin 2)
- USP1 (ubiquitin specific peptidase 1)
- CYP1B1 (cytochrome P450 family 1 subfamily B member 1)
